Set: Tirabrutinib (hydrochloride)_SHP-77
Species: Homo sapiens
Database: Harmonizome dataset Tahoe Therapeutics Tahoe 100M Perturbation Atlas
Description: Tirabrutinib (hydrochloride) perturbation in SHP-77 cell line (Tahoe Therapeutics)
Set type: drug perturbation
Association: gene-drug perturbation associations by differential expression of gene following drug perturbation
Measurement: gene expression by RNA-seq

Increased expression (100):
- VGF (VGF nerve growth factor inducible)
- HSP90AB1 (heat shock protein 90 alpha family class B member 1)
- HSP90AA1 (heat shock protein 90 alpha family class A member 1)
- FOS (Fos proto-oncogene, AP-1 transcription factor subunit)
- MATR3 (matrin 3)
- EEF2 (eukaryotic translation elongation factor 2)
- SMC1A (structural maintenance of chromosomes 1A)
- MYH9 (myosin heavy chain 9)
- HNRNPU (heterogeneous nuclear ribonucleoprotein U)
- CHGB (chromogranin B)
- PSME4 (proteasome activator subunit 4)
- FTH1 (ferritin heavy chain 1)
- DNAJC5 (DnaJ heat shock protein family (Hsp40) member C5)
- SFPQ (splicing factor proline and glutamine rich)
- SNAP25 (synaptosome associated protein 25)
- MCL1 (MCL1 apoptosis regulator, BCL2 family member)
- PNN (pinin, desmosome associated protein)
- MAP1B (microtubule associated protein 1B)
- DNAJB1 (DnaJ heat shock protein family (Hsp40) member B1)
- YWHAE (tyrosine 3-monooxygenase/tryptophan 5-monooxygenase activation protein epsilon)
- HNRNPA2B1 (heterogeneous nuclear ribonucleoprotein A2/B1)
- TPM3 (tropomyosin 3)
- POTEF (POTE ankyrin domain family member F)
- RNF213 (ring finger protein 213)
- EIF4A1 (eukaryotic translation initiation factor 4A1)
- CCNL1 (cyclin L1)
- EIF3B (eukaryotic translation initiation factor 3 subunit B)
- EIF1 (eukaryotic translation initiation factor 1)
- KTN1 (kinectin 1)
- EIF4G1 (eukaryotic translation initiation factor 4 gamma 1)
- TXNRD1 (thioredoxin reductase 1)
- JUN (Jun proto-oncogene, AP-1 transcription factor subunit)
- PRPF8 (pre-mRNA processing factor 8)
- CALR (calreticulin)
- HSPA9 (heat shock protein family A (Hsp70) member 9)
- KIF1A (kinesin family member 1A)
- SIK3 (SIK family kinase 3)
- ATP5F1B (ATP synthase F1 subunit beta)
- RBM25 (RNA binding motif protein 25)
- PABPC1 (poly(A) binding protein cytoplasmic 1)
- APLP2 (amyloid beta precursor like protein 2)
- BCLAF1 (BCL2 associated transcription factor 1)
- SQSTM1 (sequestosome 1)
- INHBA (inhibin subunit beta A)
- NAP1L1 (nucleosome assembly protein 1 like 1)
- SRRM2 (serine/arginine repetitive matrix 2)
- GATAD2B (GATA zinc finger domain containing 2B)
- ABCF1 (ATP binding cassette subfamily F member 1)
- DNAJC3 (DnaJ heat shock protein family (Hsp40) member C3)
- CAMTA1 (calmodulin binding transcription activator 1)
- EIF5B (eukaryotic translation initiation factor 5B)
- GPHN (gephyrin)
- MARCHF6 (membrane associated ring-CH-type finger 6)
- PSD3 (pleckstrin and Sec7 domain containing 3)
- NALF1 (NALCN channel auxiliary factor 1)
- SRSF4 (serine and arginine rich splicing factor 4)
- FOSB (FosB proto-oncogene, AP-1 transcription factor subunit)
- HNRNPDL (heterogeneous nuclear ribonucleoprotein D like)
- SUPT16H (SPT16 homolog, facilitates chromatin remodeling subunit)
- HNRNPA1 (heterogeneous nuclear ribonucleoprotein A1)
- PRRC2C (proline rich coiled-coil 2C)
- KIF5B (kinesin family member 5B)
- PCCA (propionyl-CoA carboxylase subunit alpha)
- ADAR (adenosine deaminase RNA specific)
- AKAP13 (A-kinase anchoring protein 13)
- DSTN (destrin, actin depolymerizing factor)
- TPM4 (tropomyosin 4)
- OS9 (OS9 endoplasmic reticulum lectin)
- CANX (calnexin)
- SERBP1 (SERPINE1 mRNA binding protein 1)
- FXR1 (FMR1 autosomal homolog 1)
- LUC7L3 (LUC7 like 3 pre-mRNA splicing factor)
- WRN (WRN RecQ like helicase)
- SREK1 (splicing regulatory glutamic acid and lysine rich protein 1)
- LOC112694756 (uncharaterized LOC112694756)
- CCT5 (chaperonin containing TCP1 subunit 5)
- USP36 (ubiquitin specific peptidase 36)
- YWHAZ (tyrosine 3-monooxygenase/tryptophan 5-monooxygenase activation protein zeta)
- TUSC3 (tumor suppressor candidate 3)
- LRPPRC (leucine rich pentatricopeptide repeat containing)
- SOD2 (superoxide dismutase 2)
- SPTBN1 (spectrin beta, non-erythrocytic 1)
- TBL1XR1 (TBL1X/Y related 1)
- YBX1 (Y-box binding protein 1)
- RALGAPA2 (Ral GTPase activating protein catalytic subunit alpha 2)
- TM9SF2 (transmembrane 9 superfamily member 2)
- RAB7A (RAB7A, member RAS oncogene family)
- ELOVL5 (ELOVL fatty acid elongase 5)
- DHFR (dihydrofolate reductase)
- PELI2 (pellino E3 ubiquitin protein ligase family member 2)
- HUWE1 (HECT, UBA and WWE domain containing E3 ubiquitin protein ligase 1)
- NUMA1 (nuclear mitotic apparatus protein 1)
- PPP1R15A (protein phosphatase 1 regulatory subunit 15A)
- HMGCS1 (3-hydroxy-3-methylglutaryl-CoA synthase 1)
- EWSR1 (EWS RNA binding protein 1)
- LMNA (lamin A/C)
- SFSWAP (splicing factor SWAP)
- MPRIP (myosin phosphatase Rho interacting protein)
- ILF3 (interleukin enhancer binding factor 3)
- MCM4 (minichromosome maintenance complex component 4)

Decreased expression (100):
NDRG1, CA8, TENM1, NCKAP5, GBE1, ELL2, GAPDH, FAM13A, CENPF, GPC6, PLOD2, KCND2, PDE10A, ENO1, ADARB2, PCBP3, UBR5, CAMK1D, RAD51B, WDR45B, SLC5A3, PDE4B, MBNL2, ESRRG, ERO1A,
IGFBP5, EFNA5, FHIT, EYA2, RNF19A, SGIP1, DTNA, FAM162A, WSB1, RORA, KIF26B, ERRFI1, FKBP9, KCTD8, FGF14, NLGN1, GRB10, PDE4D, SLCO3A1, NT5C3A, PGK1, ATP2B1, ADGRL2, RYBP, NIPSNAP2,
FRY, RPLP1, HSP90B1, SOBP, RIT2, ZNF395, TOX, NGLY1, CADM1, CNKSR3, ROBO1, BRWD3, AFF1, AGAP1, DENND1A, SYT1, GMDS, NFIA, APBB2, ATP8B1, BCAS3, RPS6KA2, TENT5A, AVL9, BUB1,
PIAS2, CACNA1D, TBC1D5, NEDD4L, ARHGAP24, PHF21A, PITPNM2, MRPS6, TENT4A, RPS16, MAML3, UGP2, NR3C1, AKAP10, JAM3, PIP4K2A, SDK1, RREB1, PAN3, FHIP1A, REV3L, INVS, KBTBD2, PKIB, STAT1
